Organism: Homo sapiens
Source: Harmonizome dataset Carcinogenome Chemical Perturbation Carcinogenicity Signatures
Set type: small molecule perturbation
Association: gene-small molecule perturbation associations by differential expression of gene following small molecule perturbation
Measurement: gene expression by L1000 assay

Increased expression (8):
ANO10 COMP CCNA1 KLHL21 CGRRF1 KIT TIMM17B HSD17B11

Decreased expression (9):
- HMG20B (high mobility group 20B)
- DNAJA3 (DnaJ heat shock protein family (Hsp40) member A3)
- UBE3C (ubiquitin protein ligase E3C)
- LYPLA1 (lysophospholipase 1)
- MSN (moesin)
- HMGA2 (high mobility group AT-hook 2)
- OXA1L (OXA1L mitochondrial inner membrane insertase)
- SLC35F2 (solute carrier family 35 member F2)
- CD80 (CD80 molecule)

Gene list: CRCGN015_MCF10A.WT.HP_24H:D23
n,n-dimethyl-n'-[3-(trifluoromethyl)phenyl]urea 32.18 um perturbation at 24 h in MCF10A.WT.HP (Carcinogenome)
